ETS2 KD HUMAN GSE43459 CREEDSID GENE 2888 UP
Homo sapiens, ChEA3 benchmark signatures

Content: genes that go up after a single transcription factor is knocked out, knocked down or overexpressed (GEO study)

Genes (233):
ABCA1, ADAM19, ADCK1, AGO4, AHNAK, AMPD3, ANKRD13A, ANTXR2, ANXA5, AOX1, AP1S2, ARB2BP, ARFIP1, ARGFX, ARHGAP18, ATOSB, AXL, B3GALT5, BDKRB1, BMP2K, BTBD3, C1QTNF6, CABLES2, CALB1, CALB2,
CAP2, CARD11, CASP7, CAVIN1, CD22, CD274, CD44, CDC6, CDK6, CEMIP2, CGN, CHIC1, CHRNB1, CHST4, CMKLR2, CMTM3, COG2, COLCA1, CRIM1, CSNK1D, CST1, CTNNAL1, CUTC, CYP24A1, CYP4A11,
DENR, DGKA, DPEP1, DPH6, DPY19L1, DPYSL3, DYRK2, E2F7, EDEM3, ENAM, ENTPD7, EPB41L4B, EVI2A, EVI2B, F13A1, FAXDC2, FBLN7, FBXL12, FCHO2, FDXACB1, FGF1, FGFBP1, FHIP2A, FNTB, FRMD6,
FSIP2, G0S2, GALNT3, GALNT5, GBA1LP, GBP3, GEMIN5, GNE, GNPNAT1, GOLGA2P9, GOLT1B, GPAT3, GPR68, H2BC11, HACD1, HBEGF, HECW2, HIPK3, HKDC1, HLA-DOB, HMOX1, HPGD, HTR1D, IFIH1, IFIT2,
IGFBP6, IGLON5, IL17RE, ISG20L2, ITGA5, ITGA6, JPT2, KCNAB2, KCNK13, KCTD14, KIAA0040, KIR2DL1, KLF2, KLF6, KRT6A, KRT6C, KRT81, LAMC1, LCP1, LGALS9C, LMLN, LRRC74BNL, MACF1, MAPKAP1, MAPRE1,
MARCHF4, MBNL1, MDFIC, MELTF, MICAL2, MLPH, MOB3C, MPZL3, MTAP, MTMR6, MYB, NAV3, NCF2, NECTIN1, NMI, NT5E, OR51E1, OTUD4, OTUD6B, OXSR1, PARG, PCOTH, PDCD1LG2, PDCL, PDGFC,
PHLPP2, PIP4P2, PKIB, PLEKHB2, PLGRKT, PLSCR4, POLR1F, POLR3G, POM121L4P, POU5F1B, PPM1E, PPP2R1B, PPP6R3, PRR14L, PSKH1, PTGER4, PTPN14, PTPN22, PYGB, RAB3B, RAB8B, RAD51, RAP1B, RASGRP4, RBBP5,
RBMY2EP, RCHY1, RFFL, RHOD, RNF141, RP2, RPL34-DT, SCML1, SEMA7A, SERHL2, SERPINB5, SERPINB7, SERPIND1, SERPINE1, SFN, SFXN1, SH3D19, SIRPB2, SLC14A2, SLC35A1, SLC46A3, SMAP2, SNAI2, SNORA52, SPDEF,
SPHK1, SPSB1, SRD5A1, SREK1IP1, SSX8P, ST3GAL1, ST8SIA2, TEX101, TGM4, THRB, TMC7, TMEM255A, TMEM70, TNFRSF10A, TNFRSF10B, TNS4, TRPV6, TTPAL, TXLNA, UBE2E4P, UBE2V1, VIM, WDFY1, WNT7B, ZBED2,
ZCCHC24, ZEB1, ZFHX3, ZIK1, ZNF107, ZNF264, ZNF268, ZNF678
